Organism: Homo sapiens
Source: CM4AI KOLF21J CRISPRi Gene Perturbation Atlas, Harmonizome

Up-regulated genes (235):
ACAD10 ADAM12 ADAM20 AMHR2 AMOT AQP4 ARFGEF3 ARPP21 ASB12 ASCL1 ASMT BCL2L15 BDNF BRDT BSND BTBD16 BTBD19 BTBD8 BTNL2 C22orf23 C2orf72 C3orf49 CAPN14 CAVIN2 CBS
CCDC154 CCDC38 CD274 CD52 CD8A CDCA4 CEBPA CFAP99 CHN1 CHN2 CHRNB2 CIMAP2 CIMIP2B CIROP CLEC4A CMKLR1 CORO1A CPT1B CRHBP CRHR1 CST11 CYP2E1 DCAF4L1 DHRS9 DLEC1
DSG1 DUSP26 EFCAB9 EIF2AK2 ELOC ENTPD2 ERICH1 EXOC1L EXTL1 FAM186A FAM81B FAM9C FBXO40 FETUB GCOM1 GFAP GFUS GLRX3 GLYAT GLYATL1B GPD1 GPR4 GPR55 GPRC5A GRK7
GUCY2F GZMM H2BC17 HAS1 HEATR1 HES6 HLF HSD17B2 IFT57 IGFL3 IL18R1 IL31RA ISLR ITGB1 ITGB1BP2 IZUMO3 KCNG2 KCNK4 KCNK9 KHDC3L KRT222 LAMP3 LAMTOR2 LANCL3 LAPTM5
LBHD1 LEMD1 LGALS12 LOC122526780 LRRC66 LRRC8D LSM14B LURAP1L MAGEC3 MCCC2 MEP1B MKI67 MLANA MLLT10 MORN5 MS4A4E MSMP MUC22 MUC5B MYL4 MYLK4 NAPB NAT16 NCK2 NCOA1
NPB NPIPB7 NPR3 NR4A2 OOSP1 OR1L6 OR2A1 OR2AJ1 OR9H1 ORC1 OTOP2 PASK PAX2 PCDHA6 PCDHB1 PCDHGB4 PCNX3 PDC PDCD1LG2 PEX13 PGAM2 PLA2G2A PLAAT4 PLCH1 PLK5
PMP22 PMPCB PNLIPRP3 PNOC PPP1R14C PROZ PRSS22 QNG1 RASSF2 RBM24 RET RNF17 S100A5 SDE2 SELENOS SERPINF2 SH3TC2 SHOX2 SIAH3 SLC25A41 SLC26A4 SLC35D1 SLC38A8 SLC39A5 SLC5A8
SNUPN SOAT2 SOWAHB SOX18 SPAG8 SPEGNB SPINK13 SPMIP10 SPSB2 SSH1 ST18 ST8SIA4 STAC2 STEAP4 STPG3 SUFU SULT2A1 SYNE3 SYT15 TAAR1 TAF5L TBATA TBPL2 TDRD6 TEX12
TEX15 TEX46 THRSP TMC2 TMEM100 TMEM121 TMEM132D TMEM176B TMEM179 TMEM236 TNFSF8 TNIP3 TOMT TPPP TRPM1 TRPV5 TTBK1 TTC23L TTLL2 UBFD1 UQCR10 USH1G USP2 VCPKMT VIPR1
WDR64 WFDC10A YIPF3 YPEL4 ZACN ZFPL1 ZNF274 ZNF398 ZNF430 ZSWIM2

Silenced gene: MGME1
